Gene list: estradiol GSE45643 mcf7:317
Species: Homo sapiens
Database: Enrichr library MCF7 Perturbations from GEO
Study: GSE45643
Set type: genes differentially expressed in MCF7 cells after a perturbation
Resource: http://www.ncbi.nlm.nih.gov/geo/

Up-regulated or higher (290):
MYC, SLC7A5, HNRNPAB, SNORD68, ODC1, PGR, SDF2L1, NDUFAF2, RFC3, ABCE1, LOXL4, MANF, NAA15, CCDC167, TUBA3E, FABP5, ADCY3, PUM3, PHB1, SFXN4, PUS7, XBP1, MYB, ATP5MC1, ELOVL5,
PDCD2L, RET, HSPH1, PTGES, CHAF1B, IMPA2, XRCC3, CDCA7, RAI14, HSPA8, MARS1, BYSL, POLR3K, HERC5, HSPD1, PNP, TH, PRELID1, XPOT, VARS1, SNORA67, AURKB, LAD1, NDC1, CCDC86,
ADISSP, CCDC34, SNAR-A1, MAT2A, RPS7, CALB2, KCNF1, TWNK, CTSD, IGFBP4, RNF26, RBM14, RRM2, NUDC, GEMIN4, BCYRN1, NPM3, TSEN2, TUBA1C, BMP5, GPR68, DDX39A, NOP16, EBP, NIFK,
DHCR7, E2F2, MT2A, COLGALT1, IPO4, NIP7, LMNB2, COXFA4L3, ACAT2, RAB31, PDCD5, PDSS1, DKC1, TACC3, TUBB6, COQ3, C1QBP, LCP1, ADCY9, RPS21, PDZK1, NCLN, SLC7A1, LMNB1, SLC25A15,
CHEK2, KAT2A, SNRPA1, SCD, NOP58, HOXC8, PPAT, PSMG1, CCN5, MCM6, NME1, UCK2, MCM10, RASGRP1, NOP56, SCARNA10, SNHG1, FOS, PPRC1, RPL29, PIMREG, CTPS1, SFXN2, MGP, CDKN3,
RCL1, FEN1, NEIL2, PCP4, SGK1, TFF1, GTF3C6, DEPTOR, BOP1, AHSA1, DDIAS, TRAP1, KLK11, MTHFD2, RAPGEFL1, DNAJA1, PFAS, RPL36A, CRELD2, PPIL1, GREB1, A4GALT, CDCA8, TUBB4B, CELSR2,
PRSS23, MEST, HSP90AA1, LYSMD2, TFF3, CKS1B, C12orf60, RPP25, PRMT5, LTV1, CKS2, PUS1, MRPL12, COA4, RPF2, HPRT1, RFC4, KNSTRN, AMD1, SRSF2, DDX10, COA7, TSKU, UBE2T, RPP40,
RBM24, CDC20, FOXC1, LRR1, TFRC, FJX1, PAICS, EMG1, PBK, ISG20, DSCC1, CAP2, HSPE1, MLKL, CDC45, TAGLN2, HAUS1, CTXN1, MRPS17, CEP55, SLC39A6, RUVBL1, PPAN, PGLYRP2, VGF,
ALKBH2, MRTO4, HMBS, AIMP2, HSPB8, SLC3A2, SYBU, NHERF1, TMEM38B, LYAR, SIAH2, CCT3, SUSD3, RERG, FHL2, ANKRD33, SNHG15, TRIP13, PITX1, EEF1E1, PTTG3P, YBX1, HSP90AB1, RRS1, TUBA1A,
BRIX1, E2F6, SNORD16, NOC3L, RPL39L, MAK16, FAM216A, POLD2, SRM, NOLC1, ACOT7, HAUS7, CMSS1, H19, CCNA2, CA12, DDX21, H2AX, CDCA3, DARS2, TUBA3D, SNORA61, LDLR, PRR11, TUBB,
GINS3, CXCL12, AEN, KARS1, SLIRP, GTF3A, PTTG1, TOMM5, ASB13, GINS2, RANBP1, TIPARP, RRP15, DCTPP1, PKIB, ELOVL2, FKBP4, PAM16, BRI3BP, TOMM40, METTL1, VPS9D1-AS1, CHN1, JPH1, FADS1,
NUP93, GART, OLFM1, STC2, GLA, IL17RB, NXT1, DNLZ, NR2C2AP, GEMIN6, NCAPG2, THBS1, CDT1, TTF2, IFRD2

Down-regulated or lower (310):
METTL27, ZNF524, ALDH4A1, PLA2G10, TSC22D3, VAMP5, LIN7A, NUDT7, RPS6KA5, LYPD6B, PHACTR2, ADM, GSTT1, VTCN1, SCARB2, GATA3, S1PR3, LRRC26, HILPDA, GRAMD1A, SASH1, MB, NPNT, H2BC5, KLHL24,
ATP1A1-AS1, SPSB3, PINK1, PMP22, REEP5, CAB39, NAXD, RND3, CITED2, CBLN3, DYNLRB2, ID3, IRF9, EPOR, DOP1B, CD36, RTN2, TANK, S100P, CD24, LMCD1, ST3GAL4, KIFAP3, SMIM14, TXNIP,
PPFIBP2, KHNYN, PRRT3, TESK2, CROT, CCNG2, CREBRF, HEBP1, PROM2, ZNF217, CYP2J2, TRIM2, FBP1, ZG16B, PMS2P4, IGSF3, WNT3A, ZFP36L2, ZMIZ1, ITGAV, CDH11, ZBTB42, CFLAR, IGFBP5, TENM3,
NQO1, DEPP1, ACKR3, LOC283070, MAN2B2, EPAS1, ZNF704, DRAM1, LIMA1, WDR13, CYP4B1, CDK6, MYL5, SAT1, COMMD7, CYB5D2, GABBR2, TACC1, PRSS8, LHFPL2, DBP, FAM107B, CCDC28A, TMEM59, RHOC,
RTL8C, SMAD3, SGSM2, ATP2B1-AS1, IQCN, ZFHX3, TMPRSS2, LOC284379, PIK3IP1, KRTAP3-1, ATP6V0A4, MYO1B, YPEL3, ASAP3, KCNJ13, GDPD3, H2AC19, BAZ2B, MXD4, ERMP1, WIPI1, PRKCD, RILPL2, NCAM2, H2AC6,
KIF13B, SUOX, CRIP1, RIPK4, ARID5B, SSBP2, H2BC21, RIN2, ZNF91, NEU1, UBL3, STOM, RFTN1, PLBD1, ADIRF, SACK1B, BCAS1, SC5D, CYB5R1, WDSUB1, JUNB, SPDEF, NUAK1, ERP27, CGN,
ACAA1, RRAS, KIAA0513, SH3GLB2, SLC31A2, TFPI, SUSD6, SUMF1, GRN, EFEMP1, LXN, LAMB2, GPER1, BAMBI, TP53INP1, SLC44A1, RBL2, KLHDC2, CAPN5, H2AC18, ENPP5, ANKRA2, RHBDF1, SESTD1, HOXA5,
GLG1, MARCKS, DDIT4, SYTL2, SELENOP, SESN1, MUC1, MKRN1, MAOA, EPHA4, MYO6, RAB27B, BCL6, SSH3, BCAR3, TGFB3, SGCG, UPK3B, LINC02875, COBLL1, FRAS1, TBC1D9, SYNJ2BP, RNF144B, SALL4,
APOD, ANKRD50, ANXA9, CRBN, ZNF467, DHRS3, CAMK2G, GADD45G, HCAR1, RAB26, BCL2L1, HES1, PPP3CA-DT, BIK, FEZ2, PLIN2, SH3BP4, IRF2BPL, SELENBP1, SLC35A1, DENND11, DHRS1, TNS3, SOX2, STAT2,
DLX1, GNS, SSPOP, DIPK2A, KIAA0319L, EFNA1, CD55, ZMYND8, TLE2, SUSD2, TACSTD2, ABCC3, RUNDC3B, IFI6, BCAS3, CTNND2, FUCA1, ATP6V0E2, MYLIP, ABCC5, ATOSA, CIRBP, EFHD1, ID1, TMC4,
ATP2A3, LYPD3, H4C8, MST1, PNPLA7, PCED1B, POLD4, ZDHHC7, CLIC3, SYT1, NHSL3, ESYT2, DEGS1, CERS2, PAWR, CDKN1A, CLDN9, UPK2, H2BC12, APOBEC3B, GLB1, LMO4, YPEL2, CRIP2, ANKRD37,
PPL, SPIRE2, FOXN3, RWDD2A, FOXO4, TM7SF2, NDRG1, GLRX, KAT2B, BTG1, CAMK2N1, NTN4, TMEM106C, ID2, FAM174B, TMEM205, TSPAN9, ANO6, ESR1, WASHC3, H3C11, TBC1D2, RAP1GAP, SERPINB1, ECH1,
NVL, H1-2, TRAK1, CRACDL, YPEL5, BTG2, RNF43, ENC1, PPP1R3C, UPK3BL1
